BTC-MCF7
Homo sapiens, Enrichr library LINCS L1000 Ligand Perturbations

Set type: genes differentially expressed after treatment with a ligand
Resource: https://clue.io/

Up-regulated or higher (155):
ABCC3 ACTN1 ADM ADORA2B AKAP12 ALDH1A3 ANXA2 APOLD1 AQP3 ARC AREG ASPH ATF3 ATP1B1 AXIN1 BHLHE40 BRD4 CCN1 CCN2 CCND1 CCT2 CD44 CD58 CH25H CHD1
CHI3L1 CHN1 CLDN1 CRIM1 CXADR CXCL1 CYP2B7P CYP3A5 DUSP14 DUSP4 DUSP5 DUSP6 EGFR EGR1 EGR2 EGR3 EGR4 EIF4A1 EIF5 EMP1 ENO1 EPCAM EPHA2 EZR F2RL1
FABP1 FASN FGF2 FHL2 FOS FOSB FOSL1 FZD5 FZD7 GEM GLIPR1 GLRX GPX2 GPX3 GUCY1A1 HBEGF HOMER2 HSP90AA1 HSPA8 ID4 IER3 INHBA ITGB5 ITGBL1 JAG1
KLF4 KLF6 KRT23 LDLR LIF MAFF MAP1B MAPKAPK2 MCL1 ME1 MET MIR22HG MTSS1 MXRA7 MYC NETO2 NIP7 NME1 NNMT NOLC1 NR4A1 NR4A2 NR4A3 NT5E OLFM4
P2RX5 PALLD PCOLCE2 PDLIM5 PHLDA1 PHLDA2 PLAT PLPP3 PMAIP1 PPARG PPRC1 PTPRO RANBP1 RBBP8 RCAN1 RCAN2 RGCC RHOBTB3 RND3 RNF128 RPL10 RRP15 RRS1 RUFY3 SDC2
SERTAD2 SLC20A1 SLCO4A1 SMARCA4 SORBS2 SOX9 SPRED2 SPRY2 SRSF7 STK17A TCIM TFAP2B TFRC THBS1 TIMP3 TLCD3A TNC TNFRSF11B TNFRSF12A TNFRSF21 TRAF5 TRIM2 TSEN2 TUBB6 UAP1
UCP2 VEGFA WEE1 YWHAE ZBTB18

Down-regulated or lower (166):
ABCC5, ACKR3, ANKRD27, ANXA9, ARHGEF6, ARL6IP5, ATP2B4, ATP8A1, ATP8B4, BAG3, BCAS4, BCHE, BEX1, BNIP3L, CAMK2N1, CCNG2, CD14, CD163, CDK19, CGA, CILP, COL1A2, COL3A1, COL4A5, CPE,
CRNKL1, CSF2RB, CSTA, CX3CR1, CXCL5, DCPH1, DDIT4, DES, DHRS2, DHRS7, DHX40, DNAJA3, DNAJB2, DNAJB6, DNAJC12, EEIG1, EGFL6, ERBB3, FBN2, FMO1, FNBP1, FSTL1, GAS1, GDPD3, GOLPH3L,
GSN, H2AC6, H2BC8, HBB, HBD, HBP1, HEY1, HILPDA, HMG20B, HOXA5, ID2, IFI27, IL1RN, ITPKB, KCTD12, KIAA0753, KLHL24, KRT7, LAMP5, LMO4, LRRC17, LYPD3, MAFB, MAGEA3, MAGEA6,
MAGED2, MB, MEIS1, MEIS2, METRN, MFNG, MINDY1, MKNK2, MSL1, MSMB, MSRB2, MTUS1, MVP, NAP1L1, NBR1, NFE2L1, NFKBIA, NHERF1, NLRP2, NR3C1, NRIP1, NUPR1, OCEL1, OSR2, PBX1,
PBXIP1, PDCD4, PDLIM2, PEG10, PF4, PIK3CD, PIK3IP1, PIK3R3, PLBD1, PLEK, PLXNC1, POLG2, PPBP, PPP1R3C, PRKACB, PRKCD, PRR15L, PTGS1, PTN, QKI, QPRT, RABGAP1, RASSF2, RBBP7, RET,
RETREG3, RFX5, RGS10, RGS13, RPL22, RPL31, RPL37A, RTN2, S100A7, S100A8, S100A9, SAT1, SELENOP, SERPINB2, SKAP2, SLC35E2B, SLC7A7, SMS, SNX7, SOX2, SPG21, SRSF9, ST6GALNAC2, STK10, STOM,
STX7, SUV39H1, TAOK3, TBC1D9, TEX10, TFPI, TGFB3, TRAK2, TSC22D3, TXNIP, UBE3B, VCAN, VGLL4, VPS4B, WFS1, ZNF652
